# CPC014 A549 24H-BRD-K45114207-10.0

Organism: Homo sapiens
Source: Enrichr library LINCS L1000 Chem Pert
Set type: genes differentially expressed after treatment with a drug or compound
Resource: https://clue.io/

Up-regulated or higher (79):
BRCA2, PIP, BLVRA, SMAD3, PROM1, C10orf95, DDX31, NRSN2, ING1, INF2, FPGS, CCND2, ADK, DBH, AFF1, ASB6, ARHGEF16, KCTD14, MEIS3P1, ISL1, DZIP1, AGAP2, NRTN, ARHGAP25, DYNC1LI2,
CD4, IGF1R, CD47, BCL7A, BLNK, ATP6V1D, ATP5PO, INPP4B, KCNF1, ZXDC, AP1S2, IGFBP1, ARHGAP26, LDHC, PPP2R5D, MIIP, CHML, LOC100287387, CTBP2, BCL11A, CYP2R1, ARID1A, BCL2, APOOL, LHFPL6,
NR0B1, L1CAM, DOCK9, PARM1, HESX1, ARHGAP15, SRCAP, ATP5PF, ITGA2, DPYSL4, CTTN, CD3G, HAT1, ISYNA1, ZSCAN5A, GJA5, ZSWIM1, PLCB3, AKR1C1, PCMT1, CCDC91, BABAM2, LRPAP1, OGFRL1, NRG1,
BLOC1S1, ZXDB, ABCC8, ARID3B

Down-regulated or lower (52):
- CNPPD1 (cyclin Pas1/PHO80 domain containing 1)
- ABHD2 (abhydrolase domain containing 2, acylglycerol lipase)
- AIMP2 (aminoacyl tRNA synthetase complex interacting multifunctional protein 2)
- MLN (motilin)
- GFPT1 (glutamine--fructose-6-phosphate transaminase 1)
- WASHC3 (WASH complex subunit 3)
- PIN1 (peptidylprolyl cis/trans isomerase, NIMA-interacting 1)
- DRD1 (dopamine receptor D1)
- BCAT2 (branched chain amino acid transaminase 2)
- PYGL (glycogen phosphorylase L)
- DNAH6 (dynein axonemal heavy chain 6)
- CAMK2B (calcium/calmodulin dependent protein kinase II beta)
- ARMC6 (armadillo repeat containing 6)
- STK10 (serine/threonine kinase 10)
- CPD (carboxypeptidase D)
- ALOX5AP (arachidonate 5-lipoxygenase activating protein)
- AURKA (aurora kinase A)
- DSP (desmoplakin)
- FNDC3A (fibronectin type III domain containing 3A)
- CDT1 (chromatin licensing and DNA replication factor 1)
- BNIP3 (BCL2 interacting protein 3)
- RAP1GAP (RAP1 GTPase activating protein)
- GMNN (geminin DNA replication inhibitor)
- AFTPH (aftiphilin)
- BAMBI (BMP and activin membrane bound inhibitor)
- ITCH (itchy E3 ubiquitin protein ligase)
- EPHA3 (EPH receptor A3)
- HEXB (hexosaminidase subunit beta)
- CLDND1 (claudin domain containing 1)
- TLCD3A (TLC domain containing 3A)
- CLEC10A (C-type lectin domain containing 10A)
- STAC (SH3 and cysteine rich domain)
- NFKBIE (NFKB inhibitor epsilon)
- CNOT1 (CCR4-NOT transcription complex subunit 1)
- MTCL1 (microtubule crosslinking factor 1)
- HLA-DRA (major histocompatibility complex, class II, DR alpha)
- CRHR2 (corticotropin releasing hormone receptor 2)
- APOC4 (apolipoprotein C4)
- KIF5C (kinesin family member 5C)
- RASGRF1 (Ras protein specific guanine nucleotide releasing factor 1)
- STK38 (serine/threonine kinase 38)
- CYLD (CYLD lysine 63 deubiquitinase)
- NOL3 (nucleolar protein 3)
- CHM (CHM Rab escort protein)
- HBB (hemoglobin subunit beta)
- NOP14-AS1 (NOP14 antisense RNA 1)
- NPAS2 (neuronal PAS domain protein 2)
- GRIN1 (glutamate ionotropic receptor NMDA type subunit 1)
- YRDC (yrdC N6-threonylcarbamoyltransferase domain containing)
- IGFBP3 (insulin like growth factor binding protein 3)
- EDNRB (endothelin receptor type B)
- AGL (amylo-alpha-1,6-glucosidase and 4-alpha-glucanotransferase)
